CPC019 PC3 24H-BRD-K34092011-10.0
Homo sapiens, Enrichr library LINCS L1000 Chem Pert

Set type: genes differentially expressed after treatment with a drug or compound
Resource: https://clue.io/

Up-regulated or higher (27):
ADAR AHCYL2 AMDHD2 ATF1 ATP2B1 ATP6V0C BAX BBIP1 BLNK BLOC1S1 CACNA1D CCDC144A DEFB1 ETF1 FBXO24 GBE1 GTPBP8 HESX1 HNRNPH3 INPP4B IPO9 MRPL12 NFIB NOS3 NRXN2
PIGH RASA1

Down-regulated or lower (7):
- HLTF (helicase like transcription factor)
- CHRNG (cholinergic receptor nicotinic gamma subunit)
- ASGR2 (asialoglycoprotein receptor 2)
- APOC4 (apolipoprotein C4)
- CADM4 (cell adhesion molecule 4)
- HLF (HLF transcription factor, PAR bZIP family member)
- USP7 (ubiquitin specific peptidase 7)
